Organism: Homo sapiens
Source: Harmonizome dataset LINCS L1000 CMAP Signatures of Differentially Expressed Genes for Small Molecules
Set type: small molecule perturbation
Association: gene-small molecule associations by differential expression of gene following small molecule perturbation
Measurement: gene expression by L1000 assay

Increased expression (113):
1060P11.3, ACSL1, ADAM10, ADD3, ADH1B, AKR1C1, AKR1C2, AKR1C3, ANGPTL2, ANK3, ANKRD10, AUTS2, BLNK, BNIP3L, BST2, C3, CBLB, CBR3, CCNG2, CDK14, CDKN1B, CFH, CHI3L1, CLEC2B, COL11A1,
CPD, CXCL12, CXCR4, CYP1B1, CYP4B1, DEPP1, DHRS3, DUSP1, EFEMP1, EFHD1, EGFR, ENPP1, EPS8, FABP4, FAM13A, FHL1, FKBP14, GADD45B, GATA3, GBP2, GLUL, GPX4, GRN, H1-2, H2AC6,
H2BC12, H2BC12L, H2BC5, HBP1, HLA-DPB1, HP, HSD17B11, ID2, IFI44L, IRS2, JUP, KDELR3, KHDC4, KIF14, KLF9, LOX, LPL, MAGED1, MARCHF2, MARCHF6, MDFIC, MFAP5, MGP, N4BP2L2, NEAT1,
NR3C1, NUPR1, P4HTM, PAPSS2, PEG10, PLBD1, PLXNB2, POSTN, PPARG, PPL, PTK2, RABGAP1L, RGS1, RGS2, RSRP1, SCPEP1, SEMA3C, SEPTIN10, SERPINA3, SESN1, SKIC8, SLC16A4, SLC35E2B, SLC35F2, SOX4,
SYNE2, TCTA, TFPI, TJP2, TMEM140, TMT1A, TRPS1, TSC22D3, TXNIP, VAV3, XIST, ZBTB16, ZIC1

Decreased expression (129):
- ADAMTS1 (ADAM metallopeptidase with thrombospondin type 1 motif 1)
- ADI1 (acireductone dioxygenase 1)
- ADRB2 (adrenoceptor beta 2)
- AKAP12 (A-kinase anchoring protein 12)
- ALDH1A1 (aldehyde dehydrogenase 1 family member A1)
- ALDH1A2 (aldehyde dehydrogenase 1 family member A2)
- ALOX5AP (arachidonate 5-lipoxygenase activating protein)
- AQP3 (aquaporin 3 (Gill blood group))
- BAG2 (BAG cochaperone 2)
- BHLHE40 (basic helix-loop-helix family member e40)
- CALML3 (calmodulin like 3)
- CCN1 (cellular communication network factor 1)
- CCND1 (cyclin D1)
- CCND2 (cyclin D2)
- CDC25A (cell division cycle 25A)
- CEACAM5 (CEA cell adhesion molecule 5)
- CEACAM6 (CEA cell adhesion molecule 6)
- CEBPZ (CCAAT enhancer binding protein zeta)
- COG2 (component of oligomeric golgi complex 2)
- CTSC (cathepsin C)
- CXCL1 (C-X-C motif chemokine ligand 1)
- CXCL8 (C-X-C motif chemokine ligand 8)
- DDC (dopa decarboxylase)
- DKK3 (dickkopf Wnt signaling pathway inhibitor 3)
- DNTTIP2 (deoxynucleotidyltransferase terminal interacting protein 2)
- DUSP14 (dual specificity phosphatase 14)
- DUSP4 (dual specificity phosphatase 4)
- DUSP6 (dual specificity phosphatase 6)
- EFHD2 (EF-hand domain family member D2)
- EGR1 (early growth response 1)
- EGR3 (early growth response 3)
- EHD1 (EH domain containing 1)
- EIF2S1 (eukaryotic translation initiation factor 2 subunit alpha)
- EIF5A (eukaryotic translation initiation factor 5A)
- EPHA2 (EPH receptor A2)
- EREG (epiregulin)
- ESF1 (ESF1 nucleolar pre-rRNA processing protein)
- F3 (coagulation factor III, tissue factor)
- FGFBP1 (fibroblast growth factor binding protein 1)
- FHL2 (four and a half LIM domains 2)
- FOSL1 (FOS like 1, AP-1 transcription factor subunit)
- FST (follistatin)
- GDF15 (growth differentiation factor 15)
- GLIPR1 (GLI pathogenesis related 1)
- GSTA1 (glutathione S-transferase alpha 1)
- GTPBP4 (GTP binding protein 4)
- HBEGF (heparin binding EGF like growth factor)
- HMGA2 (high mobility group AT-hook 2)
- HMGCS1 (3-hydroxy-3-methylglutaryl-CoA synthase 1)
- HOXA10 (homeobox A10)
- HPGD (15-hydroxyprostaglandin dehydrogenase)
- HSPA8 (heat shock protein family A (Hsp70) member 8)
- IER2 (immediate early response 2)
- IER3 (immediate early response 3)
- IL1B (interleukin 1 beta)
- KLF10 (KLF transcription factor 10)
- KLK10 (kallikrein related peptidase 10)
- KRT6A (keratin 6A)
- KRT6B (keratin 6B)
- LBR (lamin B receptor)
- LCN2 (lipocalin 2)
- LPXN (leupaxin)
- MAFF (MAF bZIP transcription factor F)
- MAP2K3 (mitogen-activated protein kinase kinase 3)
- MAT2A (methionine adenosyltransferase 2A)
- MMP12 (matrix metallopeptidase 12)
- MSMB (microseminoprotein beta)
- MSMO1 (methylsterol monooxygenase 1)
- MYC (MYC proto-oncogene, bHLH transcription factor)
- NDN (necdin, MAGE family member)
- NDUFAF4 (NADH:ubiquinone oxidoreductase complex assembly factor 4)
- NETO2 (neuropilin and tolloid like 2)
- NIBAN1 (niban apoptosis regulator 1)
- NKX3-1 (NK3 homeobox 1)
- NOP16 (NOP16 nucleolar protein)
- NOP56 (NOP56 ribonucleoprotein)
- NR4A3 (nuclear receptor subfamily 4 group A member 3)
- NTRK2 (neurotrophic receptor tyrosine kinase 2)
- NUDT11 (nudix hydrolase 11)
- NXT1 (nuclear transport factor 2 like export factor 1)
- OAT (ornithine aminotransferase)
- ODC1 (ornithine decarboxylase 1)
- PHLDA1 (pleckstrin homology like domain family A member 1)
- PHLDA2 (pleckstrin homology like domain family A member 2)
- PI3 (peptidase inhibitor 3)
- PITX1 (paired like homeodomain 1)
- PLAU (plasminogen activator, urokinase)
- PLK2 (polo like kinase 2)
- PNO1 (partner of NOB1 homolog)
- PNP (purine nucleoside phosphorylase)
- PODXL (podocalyxin like)
- POPDC3 (popeye domain cAMP effector 3)
- PPIF (peptidylprolyl isomerase F)
- PPRC1 (PPARG related coactivator 1)
- PRSS3 (serine protease 3)
- PTHLH (parathyroid hormone like hormone)
- REG1A (regenerating family member 1 alpha)
- REG3A (regenerating family member 3 alpha)
- RRP15 (ribosomal RNA processing 15 homolog)
- RRS1 (regulator of ribosome synthesis 1)
- S100A2 (S100 calcium binding protein A2)
- S100A9 (S100 calcium binding protein A9)
- SCGB2A1 (secretoglobin family 2A member 1)
- SDC4 (syndecan 4)
- SERPINB2 (serpin family B member 2)
- SERTAD2 (SERTA domain containing 2)
- SFN (stratifin)
- SH2B3 (SH2B adaptor protein 3)
- SLC20A1 (solute carrier family 20 member 1)
- SMURF2 (SMAD specific E3 ubiquitin protein ligase 2)
- SOX9 (SRY-box transcription factor 9)
- SPRR1A (small proline rich protein 1A)
- SPRR2B (small proline rich protein 2B)
- SPRR3 (small proline rich protein 3)
- SPRY2 (sprouty RTK signaling antagonist 2)
- SPRY4 (sprouty RTK signaling antagonist 4)
- SRSF7 (serine and arginine rich splicing factor 7)
- TACSTD2 (tumor associated calcium signal transducer 2)
- TBP (TATA-box binding protein)
- TFF3 (trefoil factor 3)
- TLR4 (toll like receptor 4)
- TMEM158 (transmembrane protein 158)
- TRIB2 (tribbles pseudokinase 2)
- TSLIG3A (tRNA splicing ligase complex subunit 3A)
- TSPYL5 (TSPY like 5)
- TUBB2A (tubulin beta 2A class IIa)
- TUBB6 (tubulin beta 6 class V)
- WFDC2 (WAP four-disulfide core domain 2)
- YRDC (yrdC N6-threonylcarbamoyltransferase domain containing)

Set: BRD-K02708799_GSK-1059615_MCF10A_3_h_3.33_um
